Gene set: Edoxaban (tosylate monohydrate)_A498
Species: Homo sapiens
Database: Harmonizome dataset Tahoe Therapeutics Tahoe 100M Perturbation Atlas
Description: Edoxaban (tosylate monohydrate) perturbation in A498 cell line (Tahoe Therapeutics)
Set type: drug perturbation
Association: gene-drug perturbation associations by differential expression of gene following drug perturbation
Measurement: gene expression by RNA-seq

Increased expression (100):
- MYH9 (myosin heavy chain 9)
- VIM (vimentin)
- PABPC1 (poly(A) binding protein cytoplasmic 1)
- CSF1 (colony stimulating factor 1)
- CALR (calreticulin)
- CCL2 (C-C motif chemokine ligand 2)
- TMSB10 (thymosin beta 10)
- EEF2 (eukaryotic translation elongation factor 2)
- EIF1 (eukaryotic translation initiation factor 1)
- B2M (beta-2-microglobulin)
- HSPD1 (heat shock protein family D (Hsp60) member 1)
- HSP90AB1 (heat shock protein 90 alpha family class B member 1)
- RPS4X (ribosomal protein S4 X-linked)
- APOL1 (apolipoprotein L1)
- PTMA (prothymosin alpha)
- MT2A (metallothionein 2A)
- RPL3 (ribosomal protein L3)
- RPL23 (ribosomal protein L23)
- DDIT4 (DNA damage inducible transcript 4)
- BIRC3 (baculoviral IAP repeat containing 3)
- FLNA (filamin A)
- RPL35A (ribosomal protein L35a)
- PPP1R15A (protein phosphatase 1 regulatory subunit 15A)
- PLEC (plectin)
- FTH1 (ferritin heavy chain 1)
- HDGF (heparin binding growth factor)
- RACK1 (receptor for activated C kinase 1)
- AKR1B1 (aldo-keto reductase family 1 member B)
- IRS2 (insulin receptor substrate 2)
- GDF15 (growth differentiation factor 15)
- ZFP36L1 (ZFP36 like 1 zinc finger CCCH-type)
- ARRDC3 (arrestin domain containing 3)
- SRRM2 (serine/arginine repetitive matrix 2)
- CP (ceruloplasmin)
- RPL8 (ribosomal protein L8)
- MKNK2 (MAPK interacting serine/threonine kinase 2)
- PLIN2 (perilipin 2)
- PKM (pyruvate kinase M1/2)
- DENND2B (DENN domain containing 2B)
- ACTG1 (actin gamma 1)
- RPS8 (ribosomal protein S8)
- HLA-B (major histocompatibility complex, class I, B)
- RPS19 (ribosomal protein S19)
- G0S2 (G0/G1 switch 2)
- RPL7A (ribosomal protein L7a)
- PDIA6 (protein disulfide isomerase family A member 6)
- RAD23B (RAD23 nucleotide excision repair protein B)
- HSP90B1 (heat shock protein 90 beta family member 1)
- LRRC59 (leucine rich repeat containing 59)
- TPI1 (triosephosphate isomerase 1)
- HLA-A (major histocompatibility complex, class I, A)
- ADM (adrenomedullin)
- TPT1 (tumor protein, translationally-controlled 1)
- ABCA1 (ATP binding cassette subfamily A member 1)
- TNFAIP2 (TNF alpha induced protein 2)
- GIGYF2 (GRB10 interacting GYF protein 2)
- EIF4A1 (eukaryotic translation initiation factor 4A1)
- UBE2D2 (ubiquitin conjugating enzyme E2 D2)
- RPL35 (ribosomal protein L35)
- CAP1 (cyclase associated actin cytoskeleton regulatory protein 1)
- RPL19 (ribosomal protein L19)
- MKRN1 (makorin ring finger protein 1)
- RPL4 (ribosomal protein L4)
- CAVIN1 (caveolae associated protein 1)
- S100A6 (S100 calcium binding protein A6)
- KPNB1 (karyopherin subunit beta 1)
- FTL (ferritin light chain)
- FSCN1 (fascin actin-bundling protein 1)
- RPL34 (ribosomal protein L34)
- TUBB (tubulin beta class I)
- HIF1A (hypoxia inducible factor 1 subunit alpha)
- CXCL8 (C-X-C motif chemokine ligand 8)
- LMNA (lamin A/C)
- RPL37 (ribosomal protein L37)
- ANKRD10 (ankyrin repeat domain 10)
- SMIM44 (small integral membrane protein 44)
- RPS17 (ribosomal protein S17)
- RPS15A (ribosomal protein S15a)
- RPS5 (ribosomal protein S5)
- COL4A1 (collagen type IV alpha 1 chain)
- PTPRJ (protein tyrosine phosphatase receptor type J)
- SAA2 (serum amyloid A2)
- TMED9 (transmembrane p24 trafficking protein 9)
- NUCKS1 (nuclear casein kinase and cyclin dependent kinase substrate 1)
- LOC112694756 (uncharaterized LOC112694756)
- NFE2L1 (NFE2 like bZIP transcription factor 1)
- TNIP1 (TNFAIP3 interacting protein 1)
- GNAS (GNAS complex locus)
- TKT (transketolase)
- RPL26 (ribosomal protein L26)
- ARGLU1 (arginine and glutamate rich 1)
- XPOT (exportin for tRNA)
- MLEC (malectin)
- SET (SET nuclear proto-oncogene)
- SF3B1 (splicing factor 3b subunit 1)
- MINDY2 (MINDY lysine 48 deubiquitinase 2)
- KTN1 (kinectin 1)
- FN1 (fibronectin 1)
- PPP2R1A (protein phosphatase 2 scaffold subunit Aalpha)
- NACA (nascent polypeptide associated complex subunit alpha)

Decreased expression (100):
- FRMD4A (FERM domain containing 4A)
- ASPH (aspartate beta-hydroxylase)
- EXT1 (exostosin glycosyltransferase 1)
- GPC6 (glypican 6)
- FNDC3B (fibronectin type III domain containing 3B)
- ZSWIM6 (zinc finger SWIM-type containing 6)
- TRIO (trio Rho guanine nucleotide exchange factor)
- CD44 (CD44 molecule (IN blood group))
- TFPI (tissue factor pathway inhibitor)
- IGFBP3 (insulin like growth factor binding protein 3)
- VCL (vinculin)
- KCNMA1 (potassium calcium-activated channel subfamily M alpha 1)
- RAI14 (retinoic acid induced 14)
- PDLIM5 (PDZ and LIM domain 5)
- IMMP2L (inner mitochondrial membrane peptidase subunit 2)
- CREB5 (cAMP responsive element binding protein 5)
- NAV2 (neuron navigator 2)
- NRIP1 (nuclear receptor interacting protein 1)
- KYNU (kynureninase)
- CRY1 (cryptochrome circadian regulator 1)
- FAM107B (family with sequence similarity 107 member B)
- HIVEP2 (HIVEP zinc finger 2)
- ALCAM (activated leukocyte cell adhesion molecule)
- CADM1 (cell adhesion molecule 1)
- LOXL2 (lysyl oxidase like 2)
- MAP1B (microtubule associated protein 1B)
- TUSC3 (tumor suppressor candidate 3)
- ZC3HAV1 (zinc finger CCCH-type containing, antiviral 1)
- DCBLD2 (discoidin, CUB and LCCL domain containing 2)
- ABL2 (ABL proto-oncogene 2, non-receptor tyrosine kinase)
- NUP98 (nucleoporin 98 and 96 precursor)
- POTEF (POTE ankyrin domain family member F)
- INTS6 (integrator complex subunit 6)
- RABGEF1 (RAB guanine nucleotide exchange factor 1)
- TLE4 (TLE family member 4, transcriptional corepressor)
- GBE1 (1,4-alpha-glucan branching enzyme 1)
- EFNA5 (ephrin A5)
- TXNRD1 (thioredoxin reductase 1)
- PDE4D (phosphodiesterase 4D)
- VPS13B (vacuolar protein sorting 13 homolog B)
- NAMPT (nicotinamide phosphoribosyltransferase)
- RUNX1 (RUNX family transcription factor 1)
- ZBTB20 (zinc finger and BTB domain containing 20)
- EGFR (epidermal growth factor receptor)
- PALLD (palladin, cytoskeletal associated protein)
- SPAG9 (sperm associated antigen 9)
- CADPS2 (calcium dependent secretion activator 2)
- SETX (senataxin)
- SLC7A11 (solute carrier family 7 member 11)
- SAMD4A (sterile alpha motif domain containing 4A)
- EPAS1 (endothelial PAS domain protein 1)
- PLOD2 (procollagen-lysine,2-oxoglutarate 5-dioxygenase 2)
- SEC24D (SEC24 homolog D, COPII component)
- RAB7A (RAB7A, member RAS oncogene family)
- RIGI (RNA sensor RIG-I)
- PTK2 (protein tyrosine kinase 2)
- CDCP1 (CUB domain containing protein 1)
- SLC5A3 (solute carrier family 5 member 3)
- ELL2 (elongation factor for RNA polymerase II 2)
- DST (dystonin)
- DGKI (diacylglycerol kinase iota)
- MKLN1 (muskelin 1)
- ASAP1 (ArfGAP with SH3 domain, ankyrin repeat and PH domain 1)
- NABP1 (nucleic acid binding protein 1)
- PARP14 (poly(ADP-ribose) polymerase family member 14)
- NUFIP2 (nuclear FMR1 interacting protein 2)
- GLIS3 (GLIS family zinc finger 3)
- ARIH1 (ariadne RBR E3 ubiquitin protein ligase 1)
- BRIP1 (BRCA1 interacting DNA helicase 1)
- EXOC4 (exocyst complex component 4)
- EHBP1 (EH domain binding protein 1)
- BLZF1 (basic leucine zipper nuclear factor 1)
- KIRREL3 (kirre like nephrin family adhesion molecule 3)
- CLTC (clathrin heavy chain)
- RICTOR (RPTOR independent companion of MTOR complex 2)
- SLC4A4 (solute carrier family 4 member 4)
- OSMR (oncostatin M receptor)
- CDK14 (cyclin dependent kinase 14)
- ECPAS (Ecm29 proteasome adaptor and scaffold)
- UBA6 (ubiquitin like modifier activating enzyme 6)
- PALM2AKAP2 (PALM2 and AKAP2 fusion)
- ETS1 (ETS proto-oncogene 1, transcription factor)
- SUCO (SUN domain containing ossification factor)
- RND3 (Rho family GTPase 3)
- ZNF644 (zinc finger protein 644)
- TUT7 (terminal uridylyl transferase 7)
- UBQLN1 (ubiquilin 1)
- CMIP (c-Maf inducing protein)
- RPS6KC1 (ribosomal protein S6 kinase C1)
- SMAD3 (SMAD family member 3)
- BICD1 (BICD cargo adaptor 1)
- TBL1XR1 (TBL1X/Y related 1)
- KMT2E (lysine methyltransferase 2E (inactive))
- IFI44L (interferon induced protein 44 like)
- UBAP2 (ubiquitin associated protein 2)
- SH3RF1 (SH3 domain containing ring finger 1)
- HERC4 (HECT and RLD domain containing E3 ubiquitin protein ligase 4)
- PRKCA (protein kinase C alpha)
- RTN4 (reticulon 4)
- SLC41A2 (solute carrier family 41 member 2)
